Organism: Homo sapiens
Source: Enrichr library LINCS L1000 Chem Pert Consensus Sigs
Set type: genes differentially expressed after treatment with a drug or compound
Resource: https://maayanlab.cloud/sigcom-lincs/#/Download

Up-regulated or higher (242):
SRI, MARCKS, STARD7, YWHAZ, KAT6A, VPS28, SLC2A10, CLEC11A, ITIH2, PEX11A, FBXO21, TMEM164, EZR, CDK6, MFSD6, ERLIN2, PAN2, OPHN1, HLF, SERPINB9, NANOG, RPL10, PCDH8, ALB, APMAP,
TSPAN5, YTHDF1, UCP2, UGT2B17, IER3, SNX5, JAG1, PID1, GPA33, PAK3, SOX11, RGS13, U2AF1, WDR7, PTX3, EGLN3, F2R, DACH1, GNA14, KCNK3, CREBZF, AHSG, PLK1, SCGB1D2, DHRS2,
FSD1, KHDRBS3, CHP2, LGALS3, WDR1, MS4A3, ITGA4, CXCL9, MMP28, ENC1, ARPC5, FOXE1, CEACAM8, CD38, VAMP1, HOXB2, SRPRA, SCD5, MAP4K3, CDC25A, TBX3, PRTN3, NHERF1, DNAJA3, PCBP2,
TRMT5, NR3C2, PEG10, SRSF7, RAB11FIP1, CST3, TENT5A, CST6, RUFY3, LEPROTL1, CD40, FUS, AZGP1, FKBP1B, AHNAK, UGT2B28, TUBB4B, APOA2, DDX39A, PLA2G7, RBP1, PRKAR2A, CDS1, NAP1L2, SGK1,
HNMT, NDP, PSMA6, PPP2R5E, TFF1, PSMD11, CRK, POLI, AMPH, MRPL4, HHEX, CNTNAP2, PSMC3, PROM1, AKAP1, ENDOD1, MPO, EFHD2, ANXA2, GLDC, SELENOW, GALNT6, CLDN4, OLFM4, CPD,
NSFL1C, KRT7, COL10A1, EPB41L4B, TFCP2, ASRGL1, PRSS12, CALR, CPS1, IER2, ZBTB18, USP10, CAPN2, PTP4A2, SCGB2A1, PON2, HSD17B2, PRKAR2B, SERPINA1, TSHR, ELANE, NLRP2, PRMT1, AP1M2, CPE,
INSR, MSMB, MAPRE1, NKX2-1, PRPF19, JADE2, DDX21, EIF5, SNRPB, CLSTN2, WEE1, TCIM, TFRC, MAPK6, HSD17B6, BEX1, LEFTY1, NCAM1, SERPIND1, ST6GALNAC5, CCK, SCARB2, PLPBP, CIAO3, PCGF2,
CCDC88A, TMSB15A, NTS, MSX1, CP, POLR3G, ARPC1B, ETS2, CACNA1D, CACNB3, EIF5A, MT1E, GATM, PON3, CYP2E1, PLIN2, CENPX, PTPRN2, GADD45G, PIN1, TSPAN12, CXADR, CCND2, VAPA, NOP56,
PAQR3, NAT1, DEFA4, IKBKE, SYT1, NPR3, CLP1, SCGB2A2, COL5A2, CLDN8, ENOPH1, PSMB3, PAQR4, ESR1, FIS1, EIF4G1, COTL1, ABHD11, FASTKD5, COL4A3, POR, UST, CCDC86, PEG3, MARCKSL1,
TOX3, DIRAS2, PAK1, TPO, TMEM135, SUB1, DAPK1, CMTM6, CDC20, PARM1, HNRNPD, NEFH, ZNF512B, GPX1, TCF4, TCTA, PDE8B

Down-regulated or lower (242):
HILPDA, LMOD1, ITM2A, PRAME, THBD, PCOLCE2, PDE4DIP, CA12, FUT8, ALDH3A1, CALML3, DPYD, AK4, MMP7, COCH, SVIL, CXCL5, LPP, COL2A1, TRPS1, ATP6V1D, CRYL1, MGLL, CARHSP1, XPOT,
AIDA, IFI6, IFITM1, STK38, HLA-B, ZFP36L1, ECM1, GDF15, MICA, LAPTM4B, LXN, CSRP2, C1R, TGFBR2, CDC42BPA, PRUNE2, GPR65, PODXL, CD59, IFITM3, GPATCH8, UQCRC2, SLURP1, EIF1AY, STAB1,
FXYD1, XPO7, MICB, RABGAP1, DIP2C, IFITM2, MSMO1, TSC22D3, UCHL3, BPHL, L1CAM, CASP1, COL15A1, S100A2, MECOM, SORBS1, HSPA2, LAMB1, KRT5, SP110, UBE2E3, SLA, ADAMTS1, PDZK1IP1, KCNJ15,
TGM2, RIT1, MT3, PLEKHA5, CDCP1, ERG28, CBS, C3, CBLB, LCN2, IFRD1, F13A1, CYTL1, SYNM, AKR1B10, BZW2, GYPC, CALB1, MYH11, APOD, CLK4, CNN1, PPP1R3C, HLA-DPB1, PPP1R1A,
CFI, S100A11, SCRG1, AKR1C1, RBM34, ADGRG6, PENK, GALNT3, IGHMBP2, LTB, GBP2, YPEL5, PRR4, TIMM9, AKR1C3, CRYAB, DMBT1, RAMP1, NMI, UPP1, AQP3, ACKR1, CASP7, DDIT3, EVI2A,
BAG2, VSIG4, KRT13, INSIG1, TNS1, ABCC4, TPD52L1, CXCL1, SULT1C2, COL14A1, HSPA6, LAMC1, C1QTNF3, MOXD1, JARID2, REG1A, PLN, TFPI, TGFBI, ARG2, TRIM38, SPINK1, TRAPPC3, IGF1, CHRDL1,
CREB1, CHAC1, HDDC2, IFI27, EFEMP1, WFDC1, WNK1, TSPAN4, AQP1, PLEKHB1, ITGAM, WFDC2, F12, GPM6B, CD163, CD48, CFH, LTBP1, PPP1R11, IGFBP2, TAPBP, B2M, PCP4, CNOT4, BPGM,
RHCG, CYP1B1, POLR2I, TOR1AIP1, CXCL12, CYTIP, MAP4K4, IGFBP4, FBLN1, MCAM, GALNT11, TNFRSF1B, FGFBP1, IL13RA2, PNOC, KRT14, FCGR2B, BRD8, DES, UFM1, NRP1, PSMB8, BTN3A3, LYPLA1, CFB,
CACYBP, ACTG2, DNAJB9, CD74, CFD, HMGCS1, CLEC2B, CHEK2, TNXB, IGFBP6, PSMB9, SRPX, CLU, SRGN, DNM1L, PLBD1, MBP, PRRC2B, RUFY1, AKR1C2, EIF2S3, DDIT4, C1S, CAST, SDCBP,
PCDH9, DPEP1, HERPUD1, SERPINE2, CTBS, SCRN1, LPIN1, ALDH2, TBCB, AREG, LSM2, HS2ST1, DCN, CRNN, IL7R, CASP4, SNW1

Gene set: Scopoline
